Crizotinib (hydrochloride)_HCT15
Homo sapiens, Harmonizome dataset Tahoe Therapeutics Tahoe 100M Perturbation Atlas

Crizotinib (hydrochloride) perturbation in HCT15 cell line (Tahoe Therapeutics)

Set type: drug perturbation
Association: gene-drug perturbation associations by differential expression of gene following drug perturbation
Measurement: gene expression by RNA-seq

Increased expression (100):
KRT18, MYH9, CANX, P4HB, HSP90B1, ERRFI1, HNRNPA1, PABPC1, HSPA5, LDHA, GBE1, SLC2A3, HSP90AB1, PLAUR, PGK1, EEF2, PPP1R15A, PDIA4, AHNAK, NPM1, GFPT1, HDLBP, DSPP, PLEC, BNIP3L,
TMF1, SPTAN1, TPT1, FDPS, ERO1A, DDIT4, KRT19, FLNA, ARL6IP1, PLOD2, SPTBN1, YME1L1, YWHAZ, RPL7, ATF4, SF3B2, GOLGA2, CALR, SMG1, CORO1C, GOLGA4, RAD23B, DSCAM, BTBD9, MAP2K1,
EPRS1, PTGES3, CTNND1, RIOK3, KDM3A, DYNC1H1, EIF4B, SEC31A, DDX3Y, EIF1, FHIP1A, RNMT, MACF1, CEP250, ENO1, HNRNPUL2, EZR, ACTN4, MXI1, HIVEP2, ACIN1, NUP58, YWHAE, VEGFA, RAB1A,
SQSTM1, COPB1, BACE2, TTC3, INSIG2, APLP2, TAC4, P4HA1, ESYT2, HNRNPA2B1, BTAF1, HSPA9, PFKFB4, RSL1D1, NDRG1, PTPRF, BHLHE40, OGA, GPR107, TBC1D22A, CNOT7, KIF5B, MATR3, FOXO3, RLF

Decreased expression (100):
- EGR1 (early growth response 1)
- HSP90AA1 (heat shock protein 90 alpha family class A member 1)
- GAPDH (glyceraldehyde-3-phosphate dehydrogenase)
- IMMP2L (inner mitochondrial membrane peptidase subunit 2)
- TENM3 (teneurin transmembrane protein 3)
- FAF1 (Fas associated factor 1)
- MBD5 (methyl-CpG binding domain protein 5)
- SPIDR (scaffold protein involved in DNA repair)
- LRBA (LPS responsive beige-like anchor protein)
- FHIT (fragile histidine triad diadenosine triphosphatase)
- RPL35A (ribosomal protein L35a)
- FAT1 (FAT atypical cadherin 1)
- POTEF (POTE ankyrin domain family member F)
- PHLDA1 (pleckstrin homology like domain family A member 1)
- TBC1D5 (TBC1 domain family member 5)
- GPHN (gephyrin)
- ANK3 (ankyrin 3)
- SMYD3 (SET and MYND domain containing 3)
- RPL34 (ribosomal protein L34)
- FRMD5 (FERM domain containing 5)
- N4BP2L2 (NEDD4 binding protein 2 like 2)
- SUMF1 (sulfatase modifying factor 1)
- BPTF (bromodomain PHD finger transcription factor)
- CDKAL1 (CDKAL1 threonylcarbamoyladenosine tRNA methylthiotransferase)
- PDE4D (phosphodiesterase 4D)
- ZNF518A (zinc finger protein 518A)
- INTS6 (integrator complex subunit 6)
- SLC38A2 (solute carrier family 38 member 2)
- NFIA (nuclear factor I A)
- TXNRD1 (thioredoxin reductase 1)
- ACTG1 (actin gamma 1)
- PARD3 (par-3 family cell polarity regulator)
- RPL37A (ribosomal protein L37a)
- HMGB1 (high mobility group box 1)
- ZC3HAV1 (zinc finger CCCH-type containing, antiviral 1)
- VCL (vinculin)
- UBE2E2 (ubiquitin conjugating enzyme E2 E2)
- RANBP17 (RAN binding protein 17)
- CCND1 (cyclin D1)
- LPP (LIM domain containing preferred translocation partner in lipoma)
- SENP6 (SUMO specific peptidase 6)
- EIF4G3 (eukaryotic translation initiation factor 4 gamma 3)
- RPLP1 (ribosomal protein lateral stalk subunit P1)
- TCF12 (transcription factor 12)
- SCFD2 (sec1 family domain containing 2)
- ZBTB20 (zinc finger and BTB domain containing 20)
- SCLT1 (sodium channel and clathrin linker 1)
- PTPRK (protein tyrosine phosphatase receptor type K)
- NUFIP2 (nuclear FMR1 interacting protein 2)
- PATJ (PATJ crumbs cell polarity complex component)
- BBS9 (Bardet-Biedl syndrome 9)
- ATP2A2 (ATPase sarcoplasmic/endoplasmic reticulum Ca2+ transporting 2)
- SMC4 (structural maintenance of chromosomes 4)
- ZCCHC7 (zinc finger CCHC-type containing 7)
- TMSB10 (thymosin beta 10)
- RPS13 (ribosomal protein S13)
- PPP1R9A (protein phosphatase 1 regulatory subunit 9A)
- VPS13B (vacuolar protein sorting 13 homolog B)
- POLR2A (RNA polymerase II subunit A)
- SLCO1B3-SLCO1B7 (SLCO1B3-SLCO1B7 readthrough)
- AK1 (adenylate kinase 1)
- DLG1 (discs large MAGUK scaffold protein 1)
- PARD3B (par-3 family cell polarity regulator beta)
- ATM (ATM serine/threonine kinase)
- MAGI3 (membrane associated guanylate kinase, WW and PDZ domain containing 3)
- GMDS (GDP-mannose 4,6-dehydratase)
- LOC102724023 (glutamine amidotransferase class 1 domain containing 3B)
- MSI2 (musashi RNA binding protein 2)
- ZNF638 (zinc finger protein 638)
- SPRED2 (sprouty related EVH1 domain containing 2)
- DNAJA1 (DnaJ heat shock protein family (Hsp40) member A1)
- ZC3H12B (zinc finger CCCH-type containing 12B)
- HMGA1 (high mobility group AT-hook 1)
- UGGT2 (UDP-glucose glycoprotein glucosyltransferase 2)
- ASPM (assembly factor for spindle microtubules)
- COMMD10 (COMM domain containing 10)
- FOSB (FosB proto-oncogene, AP-1 transcription factor subunit)
- SRPK2 (SRSF protein kinase 2)
- LRRC23 (leucine rich repeat containing 23)
- AHI1 (Abelson helper integration site 1)
- DCBLD2 (discoidin, CUB and LCCL domain containing 2)
- NF1 (neurofibromin 1)
- NKTR (natural killer cell triggering receptor)
- TBCA (tubulin folding cofactor A)
- EXOC4 (exocyst complex component 4)
- ROCK2 (Rho associated coiled-coil containing protein kinase 2)
- HS2ST1 (heparan sulfate 2-O-sulfotransferase 1)
- LDHB (lactate dehydrogenase B)
- ANKHD1 (ankyrin repeat and KH domain containing 1)
- ERBIN (erbb2 interacting protein)
- HMGA2 (high mobility group AT-hook 2)
- TSC22D1 (TSC22 domain family member 1)
- RPS29 (ribosomal protein S29)
- ASH1L (ASH1 like histone lysine methyltransferase)
- CCNL1 (cyclin L1)
- EHBP1 (EH domain binding protein 1)
- STK24 (serine/threonine kinase 24)
- NFAT5 (nuclear factor of activated T cells 5)
- FARS2 (phenylalanyl-tRNA synthetase 2, mitochondrial)
- VTI1A (vesicle transport through interaction with t-SNAREs 1A)
